# Bromhexine

Organism: Homo sapiens
Source: Enrichr library LINCS L1000 Chem Pert Consensus Sigs
Set type: genes differentially expressed after treatment with a drug or compound
Resource: https://maayanlab.cloud/sigcom-lincs/#/Download

Up-regulated or higher (245):
ACTB, ACTC1, ACTN4, ADA2, AKAP11, ALDH7A1, AMIGO2, AMOTL2, ANP32A, APBB2, APLP2, APMAP, APOBEC3B, ARFGEF1, ARID4B, ASAP1, AVPI1, BASP1, C3, CA11, CA2, CADM1, CALR, CANX, CASP2,
CCNI, CD38, CD9, CDC20, CDC42EP4, CDH1, CDH3, CENPF, CERK, CFI, CHGB, CITED2, CNOT8, COL4A5, COPS7A, CP, CPS1, CREB1, CRNKL1, CS, CTNND2, CTPS1, CTSB, CXCL10, CXCL14,
CXCL9, DCTD, DDX21, DDX3X, DENND1B, DNAJC12, DUSP5, DYRK1A, EIF2S3, EIF5A, ENO2, ESR1, EYA2, FABP4, FABP5, FAM3C, FASTKD5, FBP1, FKBP1A, FMR1, FNDC3B, FOS, FOSB, FRMD4B, FSD1,
GABBR2, GBP1, GJA1, GNAS, GPNMB, GRAMD2B, GREM1, HACD1, HACD2, HACD3, HBD, HHEX, HLA-DQA1, HNRNPR, HS2ST1, HYOU1, IDO1, IFITM1, IFITM3, INA, IRF1, IRF2, ITFG1, JCHAIN, KANK1,
KCND3, KLF10, KRT17, KRT18, KRT7, KRT8, LARP4B, LGALS3BP, LMNB1, LPL, LRRC8D, LUM, MAK16, MAN1A2, MAOA, MCM4, MMP12, MMP7, MRPS12, MT1E, MT1F, MT1G, MT1H, MT1HL1, MT1M,
MT2A, MTPAP, MYOF, NBL1, NCAM1, NETO2, NF1, NLK, NMU, NR1H2, NR4A2, OSBPL10, PALMD, PCMTD2, PCP4, PDE4D, PDE8B, PDIA6, PEG10, PFKFB3, PFKP, PHACTR2, PLCB1, PLCB3, PLEKHA5,
PLK1, PLOD2, PNMA8A, POSTN, POU2AF1, PPP2R1B, PRDX2, PRKAR2B, PRKDC, PRPF4, PSTPIP2, PTP4A1, PTPRE, RAD23A, RAD23B, RAI2, RANBP2, RAP1GDS1, RASGRP1, RCAN1, RGS4, RNF167, RNF41, RNPS1, RSU1,
RTN1, RTN2, SCN3A, SDAD1, SET, SEZ6L2, SHROOM2, SIK1, SINHCAF, SLC16A1, SLC2A1, SLC30A1, SLC38A1, SLC39A6, SLC7A1, SMAD1, SMC1A, SMC2, SNAP25, SPCS3, SPOCK1, SRP72, SRRM1, SST, ST3GAL5,
STAM, STMN2, SV2B, TACSTD2, TBC1D9, TBL1XR1, TBX3, TCF4, TCIM, TERF2, TGIF1, TGM2, THAP11, TLK2, TLN1, TMEM158, TMEM35A, TMEM45A, TMPO, TMPRSS3, TMX4, TNC, TNS3, TPBG, TPM4,
TRIB2, TRPS1, UBE2J1, UBE3B, UBP1, UGP2, UPF2, USP6NL, VGLL4, VLDLR, VPS4B, VSNL1, VTCN1, WDR7, XPO7, YES1, YWHAE, ZCCHC2, ZFPM2, ZYX

Down-regulated or lower (244):
AAMDC, ABCA5, ABCC3, ABCC4, ACE2, ACOT13, ACOT9, ACOX2, ADD3, ADGRG2, ADIRF, AGR2, AGT, AGTR1, AKR7A2, ANPEP, ANXA13, APOA1, APOA2, APOD, AQP1, ARG1, ARMCX6, ATP5MC1, ATP6V1D,
ATP6V1F, ATP8B1, AUTS2, AZGP1, BBOF1, BCL11B, BEX3, BIN1, BPHL, BTNL8, C1GALT1, C3AR1, CALML4, CAPN3, CAST, CBX1, CCNB1IP1, CD300A, CD34, CD52, CDK5RAP3, CEACAM5, CEACAM6, CETN2, CHMP2A,
CIB1, CLEC3B, CLGN, CMC2, CNPY3, COL1A2, COL21A1, COL2A1, COMP, COX4I1, COX7A1, CPNE1, CRIP1, CRISP3, CRISPLD2, CST1, CXCL8, CYB5A, CYP1B1, CYP3A5, CYP4F3, CYP51A1, DAAM2, DAB2, DAD1,
DDIT3, DDIT4, DDX3Y, DDX6, DHCR24, DHCR7, DHX40, DMBT1, EIF1AY, EIF5, ELL2, ELOB, EYA1, F13A1, F5, FAM117A, FAM162A, FBXO11, FCGBP, FCGRT, FDFT1, FDPS, FERMT2, FGFR3, FOLR2,
FPR1, FXR1, FXYD2, GABARAPL2, GNG11, GSTP1, HMGCR, HMGCS1, HMGCS2, HMOX1, HOXD1, HPCAL1, HSD17B7, IDI1, IER5, IFT122, IL17RB, INSIG1, IQCK, ISYNA1, ITM2A, JMJD6, KCTD12, KDELR3, KDM5D,
KLC1, KLF2, KLHL24, KRT20, LDLR, LGALS1, LGALS4, LGMN, LSS, MAFB, MAGEA12, MAGEA6, MAN2B1, MAP7, MARCKS, ME1, MGAM, MGST3, MLF1, MNS1, MRPS33, MSMO1, MSRB1, MUC2, MXRA7,
MYH2, MYL12A, MYL2, NDNF, NDUFB1, NDUFB7, NDUFB8, NFU1, NINJ2, NOTCH2NLA, NPEPL1, NPL, NQO2, NSDHL, OXA1L, PCOLCE, PDE4DIP, PENK, PER1, PIP, PIPOX, PIR, PLA1A, POPDC3, PPP2R3C,
PRR4, RAB13, RAB32, RAD9A, RELB, RGS1, RHOB, RNASE1, RPA3, RPS27L, RPS4Y1, S100A9, S100P, SAR1B, SCD, SCRG1, SELPLG, SERPINA1, SERPINE2, SF3B5, SGK1, SHB, SKAP2, SLC12A7, SLC1A1,
SLC27A2, SLC37A4, SLC3A1, SLC67A1, SLC7A7, SLCO4C1, SLIT3, SNX11, SOX9, SPA17, SPINK4, SQLE, SRPX, STAB1, STEAP1, SYNM, TCN1, TCTA, TFF1, TGFBR2, THBS2, TIMP3, TMEM134, TNFAIP3, TOM1L1,
TOX3, TPPP3, TRAF1, TRAPPC2L, TSC22D3, TSPAN8, TTN, TUBA1A, TUBB2A, TYROBP, UAP1, UBB, UFD1, USP9Y, VCAM1, VIL1, WIPI1, ZNF423, ZNF586
